Organism: Homo sapiens
Source: Enrichr library RNAseq Automatic GEO Signatures Human
Set type: genes differentially expressed between conditions of a GEO RNA-seq study

Up-regulated or higher (250):
RBM17 E2F8 DNAJC9 SAR1A ABC7-42418200C9.1 GCM1 PSG2 RPS2P45 CEBPZ FGF21 RPRD2 CCNB3P1 CTD-2062F14.2 PMS2P9 GRIA4 RP4-734P14.4 ZNF2 PTRH2 OCIAD1 GDF1 NUB1 RP1-34L19.1 PPIL6 STK31 XYLT2
SYT14 ADRB1 FGF8 MAT2A RP11-195B21.3 DPP6 SF3B4 ZNF462 SNRNP27 CCNC DOK2 GTF2H2B TNIP3 MYOG GPBP1 ELOF1 SURF4 RNF149 TINCR AC091493.1 DIMT1 SLC60A2P1 RRH LYPD4 ATP6V1G2-DDX39B
POLR1C RPL23AP2 RPL17 TMPRSS4 OR9Q1 EIF4A1 ADARB1 HNF1B AK3P3 BROX FAM110D TAF15 MVP SNIP1 FAM107A RPLP0P2 CNOT3 RP4-569D19.5 FFAR2 TM9SF4 DNAJB5P1 ISY1-RAB43 DASS-161H22.6 GSTT4 VDAC1P8
TLK1 GPR35 ZNF688 ZNF66 TBR1 MGP COL6A3 EMX2 TMC5 RP11-354K4.1 SCAF4 LRRC2 ORC6 WDR5 DCUN1D3 SRGAP2B SLCO2B1 NPAS3 SELENOS DAW1 BTBD9 HMGN1P14 LRRC59 LRTM1 ELAVL3
MTHFD2P1 POLR3F CCBE1 ADM5 TVP23B SUZ12P1 PTMS RGPD6 GNL2 SENP2 MPHOSPH10 BCL10 BRD2 LILRB1 SEC24C CDH19 ANKS1B GOLGA8S PGBD4 TRIM6-TRIM34 NHLH1 SLC39A7 RBBP6 GNG5 RP11-717K11.2
SAP25 SMYD5 ZAR1 EPB42 UGDH PISD PHF5A ZSCAN4 GABBR2 SNRPC CACNG2 U2AF1 HTATSF1P1 CCR6 CHCHD1 PRDM1 SPTY2D1 AL031664.1 CTBP2P7 SNX3 RP11-325O24.5 AL021546.6 SOST KRABD5 RNASEK
ADAMTS7P4 DEK EEF1A1P31 ZP1 LAG3 USF1 ZNF578 RP11-1305N21.3 NR2C2AP EFR3B SLC25A28 PCDHGB6 MS4A2 SH3BGRL2 C6orf136 OPRK1 RP11-350G24.2 PCDHB1 RP11-15J10.1 MT-ND3 ATP8B5P SLC22A9 TTLL5 HSPA14 PMM2
CNR2 RP11-123C21.2 BRIX1 EMCN ZNF286B CFAP298 CYP4F33P DPPA4 RP11-435I10.4 COA6 RP1-159M24.1 ZNF207 AC008686.1 CR1 RP11-93O17.2 GPR85 ZNF367 SLC25A48 SMARCE1 FGF18 KLHL34 CPEB1 SYCP3 HLA-DOB LPAR4
RP11-75L1.2 HCK GDPD3 MANBAL OTUD5 ADAR SPATA2 MINAR2 ZNF146 FABP5P3 THBS1 UBAP1 ANKS4B PFDN6 GRIA1 DPH1 CCR4 GABPA ATP5PF PLA2R1 RHOXF2B ZNF492 PRR3 NAALADL2 SNX20
AC004386.4 THUMPD1 CD3G RPS3AP46 WFDC12 RNF5 SEC63 RP11-49K24.6 PIK3CG APOM SAA2 IRGM RP11-473P24.2 FKBP9P1 WBP11 GIMAP2 RPGRIP1 CDH13 TOX4 YRDC PPIAL4G MRTO4 AICDA ZNF969P RP11-22B23.2

Down-regulated or lower (250):
LMNTD1, OR2B6, P2RX1, FRRS1L, TOMM20L, ZNF670-ZNF695, LRP1, SPDYE15, CLBA1, CEP295NL, RP11-152F13.13, H2BC17, SCTR, GDF9, MYO7A, RP1-76C18.1, AL360294.1, MYH16, C22orf23, PCDHGA7, BTBD8, CA9, CPLX4, WNT11, NPY6RP,
AC090958.5, SYNC, CHAD, CEACAM5, MTCO1P1, PDE1A, RP11-157L3.11, ARR3, IFT52, GOLGA2P11, C10orf62, BCO2, ANKRD36BP2, GGACT, SORL1, PRSS42P, CASTOR2, CDC20P1, KRT222, RP11-927P21.7, EIF3CL, H3-4, PHB1P19, RASA4DP, CFL1P1,
BUB1B-PAK6, SPDYE17, SYNE3, MYADML2, EXTL1, RPS7P11, PLD4, TPRG1, AL161905.1, CCDC125, LRRC24, RP11-326C3.16, RP11-624J6.2, BORCS5, RAB6C, AGAP13P, TMEM139, SUMO2P17, ZNF891, ATP1B4, SIAE, NOXRED1, DND1P1, DGAT2, BCL11B,
CKLF-CMTM1, RP11-160C18.2, CUX2, PPIP5K1, RP11-196G11.1, EEF1A2, DRC12, RARRES2P2, ANXA9, KRT18P5, HERC2P4, MTMR9LP, CYP4A11, RP11-365F18.3, RP11-29H23.5, AHNAK2, ASIP, RIBC2, RPS6KL1, DISC1, AHRR, ZNF311, FBXO40, LNX2, SNX18P1Y,
ECM2, KIF28P, DIRC3, CD36, RBPJL, TIPE2, GABRG3, DNM1P46, BP-2171C21.6, IHO1, CFAP263, ANKK1, RAD51L3-RFFL, AC019097.7, DSCR8, SPATA46, AJM1, WDR93, COL28A1, PADI3, CNGA4, TERB1, RP11-266L9.4, FAR2P2, RP11-677M14.5,
RP11-495P10.10, PCDH18, KRT18P57, ASLP1, PLEC, KLHL27, RP11-253M7.3, MGAT3, GH2, HMGB3P22, RP11-762I7.5, SLC19A4P, RPSAP70, GPT, AC144530.1, GOLGA6D, ANKRD7, UPK1B, ITGB4, RAB43P1, AMDHD1, HCG4P3, ABCG5, SERINC4, DEPDC5,
HHLA2, ATOH1, LBX2, GATA5, BNIP3P28, NOG, CMTM1, SSR4P1, CSPG4P12, RAB40AL, CHMP1B2P, TBC1D10C, ENPP7P12, NPRL3, ADTRP, SPDYE5, HSPG2, CELF3, HTRA4, TNFSF4, AC007192.4, CCDC7, C19orf73, RP11-889L3.4, OR7A5,
RP11-287D1.3, TLE2, PCYOX1L, ARL2-SNX15, CHI3L2, EPB41L1, P4HA3, POC1A, PRCD, MS4A6A, HLA-DPB2, TMEM119, ABCG8, TMEM37, SELENBP1, FAM186B, CXorf58, ITPRID1, XKR5, CROCCP3, RP11-439M15.1, RP11-69H7.2, RP13-279N23.2, AL513412.1, LAMC3,
PPP5D1P, GAL3ST3, ABHD16B, RP13-565O16.2, AC024937.6, RP4-800G7.3, DRD5P2, NUDT18, CPZ, GARIN5A, CDHR2, LRRN2, SUGT1P3, RIMBP3C, NPR1, EMILIN3, PPEF1, EXD1, DFFBP1, MIA2, RP11-1070B7.1, TRBV20OR9-2, CSPG4, RNASE10, PLEKHG4,
NUTM2E, CC2D2A, AC073065.3, OR13E1P, FAM151A, ADCK2, TCAF2P1, ANKRD63, ZNF467, CATSPER2P1, FAM186A, KRT18P7, CTD-2192J16.17, LRP1B, URAD, ACTG1P10, ELN, DNAI7, MYOT, CALR3, CYCSP24, P2RY4, ZNF517, RP11-691N7.6, CFAP96

Set: Rna Adar1 Adar2 Aimp2 GSE87198 2
Study: GSE87198
